Dinaciclib_NCI-H2030
Homo sapiens, Harmonizome dataset Tahoe Therapeutics Tahoe 100M Perturbation Atlas

Dinaciclib perturbation in NCI-H2030 cell line (Tahoe Therapeutics)

Set type: drug perturbation
Association: gene-drug perturbation associations by differential expression of gene following drug perturbation
Measurement: gene expression by RNA-seq

Increased expression (100):
FTH1, HSP90AA1, ZC3H3, POTEF, FLNA, THBS1, CALR, HSPD1, YBX1, RANBP1, TPM4, TEX14, KLF6, CYB5D2, VPS72, HNRNPA2B1, XRCC6, SLC16A13, HDGF, MYH9, TGM2, TFPI2, NUCKS1, IGFBP4, LMNA,
COTL1, CLU, HMGN2, NQO1, TPM1, ANP32E, RMI1, CCT5, LDHB, TMSB4X, HMGA1, YWHAZ, PFN1, RPL11, S100A9, RPS4X, PLEC, CNRIP1, BEX3, ATP5F1E, MTHFD2, CDC37, TPM3, EIF5AL1, LMNB1,
SFTPA2, EMC10, HMGB1, S100A11, ENO1, CANX, IFITM3, NBDY, CYP1B1, EGR1, PDIA4, DHFR, CAP1, YWHAB, MROH8, ECI1, MYL9, FN1, FOS, CCND1, GIPC2, TMA7, TIMM8A, CXCL2, CALM1,
CCL2, DEK, HLA-A, MGAT4A, ATP5MG, RPL19, EIF4G2, ARMC7, CBX3, CXCL3, ATP6V1G1, CACNG2, SOD1, TPT1, IRAK1, ATP13A2, DSTN, TMEM219, LMO7, FKBP10, KRT18, RPS20, H2BC5, HYOU1, EIF2S3

Decreased expression (100):
MT2A, PDE4D, GRAMD1B, ROBO2, PM20D1, PARD3, ZFAND3, GAPDH, TM4SF1, TXNRD1, ERO1A, FNDC3B, RBM39, AKAP12, NFAT5, DOCK4, PLOD2, PTK2, RTN4, TRIO, RICTOR, ERBIN, CRIM1, FMNL2, LANCL1,
SAMD4A, PITPNC1, WDR43, UBR5, ERRFI1, MACF1, ITGB1, THSD4, MKLN1, TBC1D8, AKAP13, LPP, ARIH1, ZNF292, USP34, ELL2, ANKRD11, CMIP, SLC38A2, SLC2A3, RERE, UBASH3B, DENND4A, SIPA1L1, WAC,
RPS4Y1, PUM2, SEMA3C, BIRC6, VPS13B, SVIL, PDE8A, KIF5B, SRGAP1, USP3, KTN1, PPP2R2A, PPP3CA, STC1, CYRIB, JMJD1C, GLG1, PTPRM, RBM25, FBXO11, MLLT10, FAM107B, NPM1, HSPA5, PDLIM5,
PTP4A1, MARK3, ASH1L, PUM1, ZNF207, TPD52, GPRC5A, AP2B1, TMSB10, DOCK5, NEDD4L, SETD5, CSGALNACT1, RAD21, TLK1, GBE1, ARID1B, CCNL1, RASAL2, COG5, ADAM17, NIPBL, PSMD14, HSPA8, TFG
